Atosiban
Homo sapiens, Enrichr library Proteomics Drug Atlas 2023

Set type: proteins whose abundance changes after treatment with a compound
Resource: https://www.nature.com/articles/s41587-022-01539-0

Up-regulated or higher (146):
- ALMS1 (ALMS1 centrosome and basal body associated protein)
- AMD1 (adenosylmethionine decarboxylase 1)
- APOE (apolipoprotein E)
- ARHGEF39 (Rho guanine nucleotide exchange factor 39)
- ARHGEF4 (Rho guanine nucleotide exchange factor 4)
- ASF1B (anti-silencing function 1B histone chaperone)
- ASNSD1 (asparagine synthetase domain containing 1)
- ATG4C (autophagy related 4C cysteine peptidase)
- BARD1 (BRCA1 associated RING domain 1)
- BCAM (basal cell adhesion molecule (Lutheran blood group))
- BCOR (BCL6 corepressor)
- BRCA2 (BRCA2 DNA repair associated)
- BRD8 (bromodomain containing 8)
- BRIP1 (BRCA1 interacting DNA helicase 1)
- C7 (complement C7)
- CADPS (calcium dependent secretion activator)
- CAMK4 (calcium/calmodulin dependent protein kinase IV)
- CAPN6 (calpain 6)
- CBX7 (chromobox 7)
- CCDC138 (coiled-coil domain containing 138)
- CCDC43 (coiled-coil domain containing 43)
- CCDC73 (coiled-coil domain containing 73)
- CCDC77 (coiled-coil domain containing 77)
- CCNB2 (cyclin B2)
- CCNF (cyclin F)
- CDC25B (cell division cycle 25B)
- CDC25C (cell division cycle 25C)
- CDCA7 (cell division cycle associated 7)
- CDCA7L (cell division cycle associated 7 like)
- CDPF1 (cysteine rich DPF motif domain containing 1)
- CENPQ (centromere protein Q)
- CENPU (centromere protein U)
- CEP44 (centrosomal protein 44)
- COBLL1 (cordon-bleu WH2 repeat protein like 1)
- COL11A1 (collagen type XI alpha 1 chain)
- COL18A1 (collagen type XVIII alpha 1 chain)
- CTNNAL1 (catenin alpha like 1)
- DES (desmin)
- DIAPH3 (diaphanous related formin 3)
- DIPK1B (divergent protein kinase domain 1B)
- DMTF1 (cyclin D binding myb like transcription factor 1)
- DNA2 (DNA replication helicase/nuclease 2)
- DNAH6 (dynein axonemal heavy chain 6)
- DONSON (DNA replication fork stabilization factor DONSON)
- DVL3 (dishevelled segment polarity protein 3)
- E2F2 (E2F transcription factor 2)
- E2F8 (E2F transcription factor 8)
- ENC1 (ectodermal-neural cortex 1)
- ENPP1 (ectonucleotide pyrophosphatase/phosphodiesterase 1)
- ERCC6 (ERCC excision repair 6, chromatin remodeling factor)
- ERVMER34-1 (endogenous retrovirus group MER34 member 1, envelope)
- ESCO2 (establishment of sister chromatid cohesion N-acetyltransferase 2)
- EXO1 (exonuclease 1)
- EZH1 (enhancer of zeste 1 polycomb repressive complex 2 subunit)
- FAM53B (family with sequence similarity 53 member B)
- FAN1 (FANCD2 and FANCI associated nuclease 1)
- FBXO31 (F-box protein 31)
- FBXO5 (F-box protein 5)
- FOXRED2 (FAD dependent oxidoreductase domain containing 2)
- GCH1 (GTP cyclohydrolase 1)
- GEN1 (GEN1 structure-specific endonuclease)
- GINS4 (GINS complex subunit 4)
- GMCL1 (germ cell-less 1, spermatogenesis associated)
- GREB1 (growth regulating estrogen receptor binding 1)
- GSE1 (Gse1 coiled-coil protein)
- H3C1 (H3 clustered histone 1)
- HELLS (helicase, lymphoid specific)
- HMCES (5-hydroxymethylcytosine binding, ES cell specific)
- HOXB7 (homeobox B7)
- HYLS1 (HYLS1 centriolar and ciliogenesis associated)
- IER2 (immediate early response 2)
- IFFO2 (intermediate filament family orphan 2)
- ITGB3BP (integrin subunit beta 3 binding protein)
- IVNS1ABP (influenza virus NS1A binding protein)
- KIAA0586 (KIAA0586)
- KIF20B (kinesin family member 20B)
- KLHL29 (kelch like family member 29)
- KMT2B (lysine methyltransferase 2B)
- KMT2C (lysine methyltransferase 2C)
- LAMA5 (laminin subunit alpha 5)
- LPIN2 (lipin 2)
- MAPKBP1 (mitogen-activated protein kinase binding protein 1)
- METRN (meteorin, glial cell differentiation regulator)
- MINDY4 (MINDY lysine 48 deubiquitinase 4)
- MUTYH (mutY DNA glycosylase)
- NDUFAF6 (NADH:ubiquinone oxidoreductase complex assembly factor 6)
- NFE2L1 (NFE2 like bZIP transcription factor 1)
- NFE2L3 (NFE2 like bZIP transcription factor 3)
- NOVA1 (NOVA alternative splicing regulator 1)
- NPRL2 (NPR2 like, GATOR1 complex subunit)
- NR1D2 (nuclear receptor subfamily 1 group D member 2)
- NRP1 (neuropilin 1)
- OBI1 (ORC ubiquitin ligase 1)
- PARPBP (PARP1 binding protein)
- PCLAF (PCNA clamp associated factor)
- PECR (peroxisomal trans-2-enoyl-CoA reductase)
- PEMT (phosphatidylethanolamine N-methyltransferase)
- PLA2G6 (phospholipase A2 group VI)
- PLIN2 (perilipin 2)
- PPHLN1 (periphilin 1)
- PPP2R3A (protein phosphatase 2 regulatory subunit B''alpha)
- PSRC1 (proline and serine rich coiled-coil 1)
- PTPDC1 (protein tyrosine phosphatase domain containing 1)
- PTTG1 (PTTG1 regulator of sister chromatid separation, securin)
- PUM2 (pumilio RNA binding family member 2)
- RAD51 (RAD51 recombinase)
- RAD51AP1 (RAD51 associated protein 1)
- RBIS (ribosomal biogenesis factor)
- RGP1 (RGP1 partner of RAB6A GEF complex)
- RNF4 (ring finger protein 4)
- RPL37 (ribosomal protein L37)
- RRM2 (ribonucleotide reductase regulatory subunit M2)
- RYK (receptor like tyrosine kinase)
- SEL1L3 (SEL1L family member 3)
- SIK3 (SIK family kinase 3)
- SNTB1 (syntrophin beta 1)
- SP100 (SP100 nuclear body protein)
- SPC25 (SPC25 component of NDC80 kinetochore complex)
- SPRED2 (sprouty related EVH1 domain containing 2)
- SRGAP3 (SLIT-ROBO Rho GTPase activating protein 3)
- SS18L1 (SS18L1 subunit of BAF chromatin remodeling complex)
- STK17B (serine/threonine kinase 17b)
- SYDE1 (synapse defective Rho GTPase activating protein 1)
- SYTL3 (synaptotagmin like 3)
- TBP (TATA-box binding protein)
- TCEA2 (transcription elongation factor A2)
- TCF12 (transcription factor 12)
- TIMM8B (translocase of inner mitochondrial membrane 8 homolog B)
- TOX2 (TOX high mobility group box family member 2)
- TP73 (tumor protein p73)
- TPGS2 (tubulin polyglutamylase complex subunit 2)
- TRAF5 (TNF receptor associated factor 5)
- TRIM9 (tripartite motif containing 9)
- UBE2R2 (ubiquitin conjugating enzyme E2 R2)
- VIM (vimentin)
- VPS37C (VPS37C subunit of ESCRT-I)
- WWC1 (WW and C2 domain containing 1)
- ZNF175 (zinc finger protein 175)
- ZNF267 (zinc finger protein 267)
- ZNF320 (zinc finger protein 320)
- ZNF496 (zinc finger protein 496)
- ZNF525 (zinc finger protein 525)
- ZNF624 (zinc finger protein 624)
- ZNF689 (zinc finger protein 689)
- ZNF91 (zinc finger protein 91)
- ZSWIM9 (zinc finger SWIM-type containing 9)

Down-regulated or lower (141):
ABHD2, ACTB, ADGRG1, ADIRF, ATE1, ATF6B, ATP6V1F, BAG3, BAHCC1, BTBD7, CALHM2, CALU, CCDC158, CCND3, CCNG1, CDK18, CDKN1A, CES2, CHKB, CHST3, CLCN2, CLCN6, COL14A1, COMMD8, CPEB2,
CRTC3, CYP4V2, DEDD, DENND3, DNAJC3, DSTYK, EMP3, ENPP5, EPDR1, F5, FAM219B, FAM221A, FAT1, FDFT1, FOSB, FTH1, FTL, GDF15, GJB3, GLRX, GPATCH3, GPN2, HABP4, HERPUD1, HID1,
HIPK2, HIVEP1, HLA-F, HMOX1, HS1BP3, HSBP1, IGFBP5, IGSF8, INPP5J, ITGB1, JAK3, KSR2, LTBR, MCFD2, MYBPC1, MYDGF, NAV2, NCOA4, NDFIP1, NECTIN3, NEDD8, NGFR, NRBF2, PARD6G, PCBD2,
PDLIM3, PFKFB4, PHKB, PIP, PLEKHA3, PRICKLE3, PSMC1, QTGAL, RAB30, RABAC1, RCN1, RNF146, RNF185, S100A6, SDHAF4, SEC24D, SEMA3B, SERINC1, SERINC3, SESN1, SH3BGRL2, SIRT7, SLC10A4, SLC1A1, SLC27A3,
SLC35C1, SLC39A7, SLC67A1, SSR1, SUCLG2, SYNE1, SYVN1, TACSTD2, TBX3, TDG, TIMP1, TINF2, TM7SF2, TMC4, TMEM263, TMEM40, TMOD1, TNFRSF10B, TNFRSF10D, TOB1, TP53, TRAM1, TREX1, TRIM7, TSKU,
TSPAN3, TSPYL2, UGDH, UROC1, VCF1, VTN, WTAP, YIF1A, YIPF1, YIPF6, ZFP37, ZGRF1, ZNF282, ZNF513, ZNF672, ZSCAN5A
